Gene list: ARAF knockdown 96h HT29
Species: Homo sapiens
Database: Enrichr library L1000 Kinase and GPCR Perturbations
Set type: genes differentially expressed after knockdown, knockout, mutation or overexpression of the named gene
Resource: https://clue.io/

Up-regulated or higher (300):
ADAM19, RBM8A, CAMK2A, MRM1, TEX15, LMX1B, NTN1, PRSS53, MPL, GAS8-AS1, GNPDA1, KIF24, SYN3, MMP25, TBX5, COX16, RPL24, MLX, MARK3, CYP2U1, VCL, TCP10L, MYBPC3, PSG3, NFIL3,
MPPED1, B4GALNT1, TRIM31, MUL1, GPR37L1, PCDH1, CACNA1B, FETUB, YIPF6, GOLGA8G, LIPA, IQSEC2, ANKH, PART1, ENTR1, KCNB2, NECTIN1, TAOK2, PRLR, TAF4, IGSF9B, OPA1, FGF21, GRM5, GCM1,
FGF12, LOC100129250, HTR1B, PEX5L, PRM2, CEP104, EML3, C5AR2, GPR32, GRAP, EPS15L1, RPS27, PRAMEF11, ABCD1, PXMP2, KCNV1, DAB1, ETV4, RPS2, IL4, CASP5, GNAT3, SLC6A20, FRMPD4, CNKSR2,
RGP1, PNP, MPIG6B, MOS, MRPS12, PGK2, IRGQ, PHF24, TNNI3K, REXO4, PRKAA2, POLR3G, CELSR3, WNT11, NIPAL3, ASIC2, SLC25A4, POFUT2, TEX13A, TBC1D2B, OPCML, ABCC5, TRMT1, OAZ3, BRSK2,
CYP2A13, PFKFB2, DPF3, MAP3K4, OR1E1, AGAP2, DDX49, PSG1, KCNG1, CDH7, EMC1, MMP16, RAB11FIP2, SATB1, SIPA1L3, DFFB, CHERP, CACNG2, CCDC86, FAM204A, PPWD1, SPRY4, CA5B, GRM7, HLA-DRB4,
OCRL, RPS10, RASSF8, PSPN, GABRQ, TACR1, DUSP22, GABRA3, URB1, SCARB1, NKX6-1, RITA1, B4GALT3, SEMA4G, BRINP2, KCNAB2, AAK1, TBKBP1, ZMYM6, HIVEP3, NOL7, SPATA6L, ABCG5, VENTXP1, BNIP3,
PIWIL2, NPAS2, UPK3A, KCNA6, VSX1, MTMR7, NOS3, SSX5, UNC13A, CARD8, KCNMA1, RBP3, PCBD1, GLP2R, NR2E3, RPL18, USP46, MLH3, WDR74, ACBD4, POP1, KCNC3, CEP41, PLCB2, ADRB1,
PAPOLG, TP53TG5, PEX5, SPAM1, OBP2A, EXTL1, GAL3ST4, GIPR, DNAAF8, ADGB, TP73, THPO, CDK7, PIAS2, SOD3, HCG4B, FMO6P, ZNF343, CDKN2A, SLC4A7, ANKRD34C, FAM86C1P, PYGO1, BMP3, DLGAP2,
SMIM7, LAGE3, RPS6, RRN3P1, VDAC3, IFNA6, CAMK1G, DTNB, EPM2A, PRDM8, ADRA1A, PPIEL, MTSS2, KRT33B, HES2, SPIDR, MS4A5, CRYBG2, SP3P, H4C7, EXOSC2, CNGA1, TPSG1, ERICH1, QTGAL,
GCKR, RAP1GAP, MATN1, LHX5, SERPINA10, CAPN10, C22orf31, MOSPD2, FAM8A1, PCDHA2, CRYBA4, CADM3, TERF1, HCRTR2, PCDH7, TNP1, HNF4G, MAN1A2, HERC6, SH2D3C, TNFRSF21, PHF2, ZNF225, TMC7, ROBO4,
GART, LOC100093698, DESI1, TRAF3, CERK, CYP7B1, GLRA2, LAIR2, MAGOH, SLC2A6, GPR45, COX10, HOXD9, KEL, COLGALT1, DRG2, ZSCAN5A, GSTT4, UBR5, MROH7, LOC100294145, GCNT4, KLF17P1, IGHG1, NSFL1C,
TIAL1, VIPAS39, NDUFS3, LARGE1, FEZF2, ANKRD40CL, THRA, PURG, RPIA, MYOD1, CINP, TDRKH, WDR77, GRM1, CAMSAP1, TRIM14, UCN, SSUH2, NR2F6, FRMD1, ZNF407, SLC22A7, PPBPP2, PRDM16, EYA3

Down-regulated or lower (300):
ABCB11, ACVR1B, ADAMTS13, AGRP, AKIRIN2-AS1, ALOX15, AMBRA1, AMHR2, AMOT, ARSB, ART1, ATF7, BOK, BRCA1, C16orf95, C22orf46P, CABP5, CACNG1, CANT1, CBX2, CBX8, CCDC15, CCDC87, CCIN, CCT6B,
CD320, CDCA8, CDKL5, CFAP74, CHD4, CHIA, CHRNB3, CHRNE, CLCN7, CMKLR2, CNGB1, COL4A3, COQ8B, CTAGE11P, CYP20A1, CYP2R1, CYP3A43, DAZAP2, DBT, DCAKD, DCTD, DDR1-DT, DDX28, DLX4, DMC1,
DOCK5, DOK1, DOT1L, DRAP1, DRD2, DYRK1A, EDA, EEF1A1, EEF1G, EFCC1, ENOPH1, EPO, ERN2, EXOG, EXOSC4, FAM224A, FAM76A, FASTK, FBXL18, FCGR1A, FES, FGF16, FOXD2, FUT5, GADD45GIP1,
GALR1, GCC1, GMEB2, GNRH2, GON4L, GP6, GPATCH4, GPR31, GPR75, GPX5, GRB10, GTSE1, GUCA1B, GYPE, H2BC15, H2BC3, H4C13, H4C2, H4C4, H4C6, HCN4, HEXA-AS1, HLCS, HNF1A, HOXA3,
HPRT1, HSF2BP, HTR1E, HTR2C, HTR4, HTR7P1, HUWE1, HYDIN, IFNA14, IFNA7, IL12A, IL19, INPP4B, INPP5K, INSRR, INTS3, IRS4, KCNA4, KCNK7, KCNV2, KDM4D, KIAA0087, KIAA1654, KIFBP, KRT8,
LAMA1, LBX1, LFNG, LILRA6, LOC644450, LOC646934, LOC647070, LOC729164, LOC730227, LRRC42, LRTM1, MAGEB3, MAML3, MAP2K5, MAP2K7, MAP3K3, MAPK13, MASP1, MCM3, MCM5, MFSD11, MGAT3, MIA2, MOGAT2, MRTFA,
MSH4, MTCL2, MTMR10, MTRF1L, MZT2B, NAV3, NCAPH2, NCR2, NFRKB, NLRP3, NMT2, NPAT, NPHP1, NRF1, NSUN7, NTN3, NUCB2, NUDC, NUDT7, OR10H2, OR10J1, OR12D2, OR2J2, OR2S2, OR7A10,
OR7A17, OR7C1, PARP1, PARVB, PAX7, PGRMC1, PIK3CG, PIK3R4, PIN1P1, POLR2A, POU6F1, PPY2P, PRDM11, PRDM4, PREX2, PRKACA, PRKN, PRR11, PRX, PSMC3IP, PTH, PTPN1, PUF60, QPCTL, R3HCC1,
RAD51, RAD51D, RBM26, RBMY2FP, RECQL5, RFC1, RFWD3, RFX1, RFX3, RGS7, RGSL1, RNF187, RPL13A, RPL23A, RPL27, RPL30, RPL35A, RPL37, RPL41, RPL7A, RPLP0, RPLP1, RPS18, RPS3, RPS3A,
RPS6KA6, RPUSD2, RREB1, S1PR2, SCIN, SELPLG, SEMG2, SETD4, SIK3, SLC12A4, SLC16A10, SLC1A4, SLC24A1, SLC25A14, SLC25A30, SLC2A4, SLC30A4, SLC35E1, SLC5A7, SLC66A3, SLC6A2, SLCO1A2, SMAD5-AS1, SON, SPACA1,
SPI1, SPR, SPTB, STUB1, TAAR2, TADA2A, TAF1B, TARBP2, TAS2R4, TAS2R7, TBL1Y, TCF7, TECTA, THAP11, TIMELESS, TLR1, TMEM109, TNR, TP53AIP1, TPT1, TRAF6, TRAIP, TREML2, TSPYL4, TTC12,
TUB, UBQLN4, ULBP1, UNC45A, USP2, USP22, VAV1, VCPIP1, VEZT, VN1R1, WASF3, XRCC6, YIF1B, ZC3H7B, ZFTRAF1, ZIC4, ZKSCAN5, ZNF142, ZNF205-AS1, ZNF446, ZNF460, ZNF471, ZNF574, ZNF701, ZW10
